# Pyridoxine (hydrochloride)_HEC-1-A

Organism: Homo sapiens
Source: Harmonizome dataset Tahoe Therapeutics Tahoe 100M Perturbation Atlas
Set type: drug perturbation
Association: gene-drug perturbation associations by differential expression of gene following drug perturbation
Measurement: gene expression by RNA-seq

Pyridoxine (hydrochloride) perturbation in HEC-1-A cell line (Tahoe Therapeutics)

Increased expression (100):
- FLNA (filamin A)
- MYH9 (myosin heavy chain 9)
- MKI67 (marker of proliferation Ki-67)
- SRRM2 (serine/arginine repetitive matrix 2)
- SVIL (supervillin)
- LAMC2 (laminin subunit gamma 2)
- HIVEP2 (HIVEP zinc finger 2)
- CD44 (CD44 molecule (IN blood group))
- EEF2 (eukaryotic translation elongation factor 2)
- TOP2A (DNA topoisomerase II alpha)
- PAX8 (paired box 8)
- DCBLD2 (discoidin, CUB and LCCL domain containing 2)
- MACF1 (microtubule actin crosslinking factor 1)
- PPP1R15A (protein phosphatase 1 regulatory subunit 15A)
- ABTB2 (ankyrin repeat and BTB domain containing 2)
- NRIP1 (nuclear receptor interacting protein 1)
- HSPA8 (heat shock protein family A (Hsp70) member 8)
- SPTAN1 (spectrin alpha, non-erythrocytic 1)
- SYNE2 (spectrin repeat containing nuclear envelope protein 2)
- MMS22L (MMS22 like, DNA repair protein)
- TXNRD1 (thioredoxin reductase 1)
- HUWE1 (HECT, UBA and WWE domain containing E3 ubiquitin protein ligase 1)
- EXT1 (exostosin glycosyltransferase 1)
- H1-4 (H1.4 linker histone, cluster member)
- ITGA6 (integrin subunit alpha 6)
- INTS6 (integrator complex subunit 6)
- VMP1 (vacuole membrane protein 1)
- OSBPL10 (oxysterol binding protein like 10)
- TPM4 (tropomyosin 4)
- DSPP (dentin sialophosphoprotein)
- HSP90AA1 (heat shock protein 90 alpha family class A member 1)
- RPS27A (ribosomal protein S27a)
- FAT1 (FAT atypical cadherin 1)
- NFKB1 (nuclear factor kappa B subunit 1)
- IRF1 (interferon regulatory factor 1)
- PDE4D (phosphodiesterase 4D)
- WWC1 (WW and C2 domain containing 1)
- IMMP2L (inner mitochondrial membrane peptidase subunit 2)
- PMEPA1 (prostate transmembrane protein, androgen induced 1)
- ANKRD36 (ankyrin repeat domain 36)
- EIF1 (eukaryotic translation initiation factor 1)
- TNFAIP2 (TNF alpha induced protein 2)
- CDC42BPA (CDC42 binding protein kinase alpha)
- SPTBN1 (spectrin beta, non-erythrocytic 1)
- RPL38 (ribosomal protein L38)
- SMC1A (structural maintenance of chromosomes 1A)
- ATAD2 (ATPase family AAA domain containing 2)
- SPIDR (scaffold protein involved in DNA repair)
- ZSWIM6 (zinc finger SWIM-type containing 6)
- VCL (vinculin)
- PARD3B (par-3 family cell polarity regulator beta)
- CSNK1A1 (casein kinase 1 alpha 1)
- ATXN1 (ataxin 1)
- NCEH1 (neutral cholesterol ester hydrolase 1)
- FBXL17 (F-box and leucine rich repeat protein 17)
- BAZ1A (bromodomain adjacent to zinc finger domain 1A)
- RPS25 (ribosomal protein S25)
- MPRIP (myosin phosphatase Rho interacting protein)
- AKAP12 (A-kinase anchoring protein 12)
- RAD51B (RAD51 paralog B)
- NCAPG2 (non-SMC condensin II complex subunit G2)
- BRD2 (bromodomain containing 2)
- DOCK5 (dedicator of cytokinesis 5)
- SKIL (SKI like proto-oncogene)
- SLC38A2 (solute carrier family 38 member 2)
- ITPR3 (inositol 1,4,5-trisphosphate receptor type 3)
- RPS29 (ribosomal protein S29)
- LAMA4 (laminin subunit alpha 4)
- EPB41L2 (erythrocyte membrane protein band 4.1 like 2)
- PRKAR1A (protein kinase cAMP-dependent type I regulatory subunit alpha)
- SSH2 (slingshot protein phosphatase 2)
- ENO1 (enolase 1)
- RPL37A (ribosomal protein L37a)
- SET (SET nuclear proto-oncogene)
- ITGB6 (integrin subunit beta 6)
- MAP4K4 (mitogen-activated protein kinase kinase kinase kinase 4)
- DMXL1 (Dmx like 1)
- EIF5 (eukaryotic translation initiation factor 5)
- MACROD2 (mono-ADP ribosylhydrolase 2)
- CAB39 (calcium binding protein 39)
- TRAPPC9 (trafficking protein particle complex subunit 9)
- VIM (vimentin)
- ANK3 (ankyrin 3)
- KPNA4 (karyopherin subunit alpha 4)
- IQCJ-SCHIP1 (IQCJ-SCHIP1 readthrough)
- ZC3HAV1 (zinc finger CCCH-type containing, antiviral 1)
- ITGAV (integrin subunit alpha V)
- SLC16A3 (solute carrier family 16 member 3)
- KTN1 (kinectin 1)
- PLEC (plectin)
- RANBP17 (RAN binding protein 17)
- HMGA2 (high mobility group AT-hook 2)
- CAPRIN1 (cell cycle associated protein 1)
- BAZ1B (bromodomain adjacent to zinc finger domain 1B)
- DNAH14 (dynein axonemal heavy chain 14)
- ASPM (assembly factor for spindle microtubules)
- JUN (Jun proto-oncogene, AP-1 transcription factor subunit)
- KRT86 (keratin 86)
- VOPP1 (VOPP1 WW domain binding protein)
- AATF (apoptosis antagonizing transcription factor)

Decreased expression (100):
- HSPA5 (heat shock protein family A (Hsp70) member 5)
- HSP90B1 (heat shock protein 90 beta family member 1)
- FNDC3B (fibronectin type III domain containing 3B)
- NDRG1 (N-myc downstream regulated 1)
- GBE1 (1,4-alpha-glucan branching enzyme 1)
- LDHA (lactate dehydrogenase A)
- SIPA1L3 (signal induced proliferation associated 1 like 3)
- GOLGA4 (golgin A4)
- ERO1A (endoplasmic reticulum oxidoreductase 1 alpha)
- TMSB10 (thymosin beta 10)
- HELZ (helicase with zinc finger)
- UBE2E2 (ubiquitin conjugating enzyme E2 E2)
- HMGA1 (high mobility group AT-hook 1)
- AGAP1 (ArfGAP with GTPase domain, ankyrin repeat and PH domain 1)
- ZNF292 (zinc finger protein 292)
- P4HB (prolyl 4-hydroxylase subunit beta)
- ANXA2 (annexin A2)
- CANX (calnexin)
- TBL1XR1 (TBL1X/Y related 1)
- KRT7 (keratin 7)
- RNF145 (ring finger protein 145)
- HSP90AB1 (heat shock protein 90 alpha family class B member 1)
- LMAN1 (lectin, mannose binding 1)
- SLC25A36 (solute carrier family 25 member 36)
- ERRFI1 (ERBB receptor feedback inhibitor 1)
- POTEF (POTE ankyrin domain family member F)
- LPP (LIM domain containing preferred translocation partner in lipoma)
- B2M (beta-2-microglobulin)
- GNAS (GNAS complex locus)
- UGCG (UDP-glucose ceramide glucosyltransferase)
- IGF2BP2 (insulin like growth factor 2 mRNA binding protein 2)
- IARS1 (isoleucyl-tRNA synthetase 1)
- SEPTIN7 (septin 7)
- TRIO (trio Rho guanine nucleotide exchange factor)
- ITGA3 (integrin subunit alpha 3)
- NUCKS1 (nuclear casein kinase and cyclin dependent kinase substrate 1)
- MINDY2 (MINDY lysine 48 deubiquitinase 2)
- SBF2 (SET binding factor 2)
- LOC112694756 (uncharaterized LOC112694756)
- PPP2R2A (protein phosphatase 2 regulatory subunit Balpha)
- LIMCH1 (LIM and calponin homology domains 1)
- FBXL2 (F-box and leucine rich repeat protein 2)
- ANKRD10 (ankyrin repeat domain 10)
- NPEPPS (aminopeptidase puromycin sensitive)
- RPLP0 (ribosomal protein lateral stalk subunit P0)
- SEC24D (SEC24 homolog D, COPII component)
- FNBP1L (formin binding protein 1 like)
- GARS1 (glycyl-tRNA synthetase 1)
- ZFP36L1 (ZFP36 like 1 zinc finger CCCH-type)
- TTC3 (tetratricopeptide repeat domain 3)
- NF1 (neurofibromin 1)
- FTH1 (ferritin heavy chain 1)
- BBX (BBX high mobility group box domain containing)
- PHLDB2 (pleckstrin homology like domain family B member 2)
- RPS4X (ribosomal protein S4 X-linked)
- YBX1 (Y-box binding protein 1)
- DDX17 (DEAD-box helicase 17)
- FRAS1 (Fraser extracellular matrix complex subunit 1)
- INSIG2 (insulin induced gene 2)
- PGK1 (phosphoglycerate kinase 1)
- SMARCC1 (SWI/SNF related BAF chromatin remodeling complex subunit C1)
- FTL (ferritin light chain)
- BIRC6 (baculoviral IAP repeat containing 6)
- RBPJ (recombination signal binding protein for immunoglobulin kappa J region)
- TKT (transketolase)
- TPD52 (tumor protein D52)
- RAB3GAP1 (RAB3 GTPase activating protein catalytic subunit 1)
- PDIA4 (protein disulfide isomerase family A member 4)
- FNIP1 (folliculin interacting protein 1)
- UBE2D2 (ubiquitin conjugating enzyme E2 D2)
- AP2B1 (adaptor related protein complex 2 subunit beta 1)
- AHNAK (AHNAK nucleoprotein)
- PDIA3 (protein disulfide isomerase family A member 3)
- SRGAP1 (SLIT-ROBO Rho GTPase activating protein 1)
- FAM162A (family with sequence similarity 162 member A)
- STT3B (STT3 oligosaccharyltransferase complex catalytic subunit B)
- RPL23 (ribosomal protein L23)
- IRS2 (insulin receptor substrate 2)
- FHIP1A (FHF complex subunit HOOK interacting protein 1A)
- CAPNS1 (calpain small subunit 1)
- SPINT2 (serine peptidase inhibitor, Kunitz type 2)
- CLINT1 (clathrin interactor 1)
- ZCCHC7 (zinc finger CCHC-type containing 7)
- TEAD1 (TEA domain transcription factor 1)
- PTPN12 (protein tyrosine phosphatase non-receptor type 12)
- TUBB (tubulin beta class I)
- PDIA5 (protein disulfide isomerase family A member 5)
- HDLBP (high density lipoprotein binding protein)
- ACTN4 (actinin alpha 4)
- MATR3 (matrin 3)
- DDIT4 (DNA damage inducible transcript 4)
- P4HA1 (prolyl 4-hydroxylase subunit alpha 1)
- CREB5 (cAMP responsive element binding protein 5)
- PRRC2B (proline rich coiled-coil 2B)
- CTNNA1 (catenin alpha 1)
- KLF6 (KLF transcription factor 6)
- RPL32 (ribosomal protein L32)
- MAP3K2 (mitogen-activated protein kinase kinase kinase 2)
- COPB1 (coat protein complex I subunit beta 1)
- ADAMTS9 (ADAM metallopeptidase with thrombospondin type 1 motif 9)
